# Immortalized Breast Luminal Enriched GSE108541 2

Organism: Homo sapiens
Source: Enrichr library RNAseq Automatic GEO Signatures Human
Set type: genes differentially expressed between conditions of a GEO RNA-seq study

Up-regulated or higher (250):
ABCB10 ABCC10 ABI1 ADAM10 ADAM17 ADAT1 AEN AGFG1 AKIRIN1 ANKRD17 ANXA1 AP1AR AP5M1 ARF6 ARFIP1 ARHGAP10 ARHGAP21 ARHGAP5 ARL5B ARL8B ARMCX5 ARRDC4 ASAH1 ASCC3 BAG5
BCL2L2 BMPR2 BNIP2 CALM1 CAPN7 CAPRIN1 CAPZA1 CASP3 CAV2 CCZ1 CDK2AP1 CDKN1A CDKN2AIP CEBPG CERS6 CFAP97 CLASP1 CLCN3 CLIP1 CMTM6 COMMD8 COQ10B CPSF2 CTNNA1 CUL2
CYB561 DCAF17 DCTD DNAJB14 DNAJC10 DNAJC14 DNAJC16 DYNC1I2 DYNLT3 EAF1 EDEM1 EFR3A EIF4E ELF1 ERO1A EXD2 FAM20B FAM3C FAM91A1 FAT1 FBXL5 FBXO33 FIP1L1 FRS2 G3BP2
GAK GDI2 GFM1 GGA2 GLYR1 GNAQ GNPDA2 GORASP2 GRSF1 GTPBP4 GUF1 HIGD1A HINT3 HOMER1 HSPA6 ICMT INTS12 ITGA2 ITM2B KIAA0232 KIF5B KLF3 KLHL21 KPNA1 KRAS
LAMA1 LAMTOR3 LARP4B LDAH LIG4 MAP4K5 MAP9 MAPK1 MCUB MDM2 METTL14 MINDY2 MINDY3 MOB1B MT-ND4L MT-ND5 MYO1E N4BP1 NAA15 NARS1 NCKAP1 NFE2L1 NIPA2 NOMO1 NUDT4
OCIAD1 OSBPL11 OTUD4 OXR1 PAPSS1 PAQR3 PCYT1A PDE12 PDLIM5 PDS5A PFKP PIGG PITRM1 PLRG1 PLXNA2 PPFIA1 PPP1R3D PPP2CB PPP2R1B PRPF18 PRRG1 PSME3 PTP4A1 RAB18 RAB6A
RAB7A RALBP1 RAP1GDS1 RFK RFX5 RNF4 RNF6 RP2 RPRD1A RRM2B RRN3 RWDD4 SACM1L SAMD9 SCOC SCYL2 SDAD1 SEC23B SEC24B SELENOT SEMA3C SERPINB6 SERPINB8 SETD3 SETD7
SGMS2 SH3D19 SH3RF1 SLAIN2 SLC25A24 SLC30A9 SLC35A3 SLC39A6 SLC71A2 SMARCA5 SMG7 SMIM13 SNX12 SNX19 SPAST SPATS2L SPCS3 SPIRE1 SPTBN1 SPTLC2 SRP72 STAM TADA2B TASOR2 TBC1D9
TERT THSD4 TIMP3 TJP1 TM9SF2 TMBIM4 TMEM33 TMEM87A TMEM9B TMTC3 TNFRSF10B TRAPPC11 TRIM35 TRNT1 TSPYL1 TWF1 UBA6 UBE2D3 UBE2E2 UBE2K UBE3C UBQLN1 UEVLD UNC13B UPF2
USP14 USP15 USP38 USP4 USP46 UTP3 VPS13D VPS50 WAC WDFY3 WDR44 WSB2 YME1L1 YWHAH ZBTB43 ZDHHC21 ZDHHC5 ZMAT3 ZMPSTE24 ZMYND11 ZNF302 ZNF420 ZNF606 ZNF737 ZNF879

Down-regulated or lower (249):
PGS1, TMEM163, TCEA2, VCAM1, FAM229A, S100A3, GNG7, OLFML2B, NRXN2, FAM167B, AFF2, JPH2, TBXAS1, MEFV, MYLK2, SMOX, CAMK2N2, AGER, CHST1, ADRA1D, SLC43A1, WASH3P, C7, TMEM26, CELSR3,
TLE6, HPCAL4, TMEM145, REPS2, CDH11, AGAP10P, OBSL1, SMPD3, AC093616.4, PTGFR, TIE1, LIN7A, ITGA10, GLIS1, PRR16, HRCT1, SLC6A12, FOXG1, KCNAB2, CLEC11A, FRMPD4, CTSW, KCNJ6, FZD2, AC008810.1,
CYP4F22, MXD3, PLA2G2A, ACTG2, UBXN11, HEYL, SYT9, CNNM2, SLAMF8, HPD, FOXA2, CHRDL2, ECSCR, FMNL1, CMKLR1, MAFB, STAC2, KIF21B, MRNIP, PIGT, CHN1, CES1P1, ENPP2, ADAMTS16, MTG1,
CWF19L1, CNRIP1, UCN, C10orf90, SHISA9, MDP1, CHGB, CDH24, HEY1, HTR1B, COL10A1, GCAT, FMOD, DNAH6, ACSM5, FOXF1, GPR78, RTN1, PABPC1L, PCBP3, METTL21A, ROPN1L, GNAO1, IFT140, SYP,
DSCR8, AK4P1, SULF1, SELENOP, SV2A, FIBCD1, TRAC, AGTR1, CCS, AGAP9, CPA3, TDO2, TRAPPC6A, BCHE, ROM1, AMPH, PSPN, PMF1-BGLAP, LRRC27, ATP8B3, NTRK1, STX1B, MACROD1, LUM, IL2RB,
SHISA2, FOXS1, NPR3, PCDH17, AMH, CACNA1C, SERPIND1, LDB3, APOE, CSAD, ISL1, NAT16, CAPSL, SGSM2, CCDC102B, PILRB, SHLD2P1, TRIM52, SEMA6B, C11orf86, GPR84, PI4KAP1, CREB3L1, TLX2, POM121L9P,
ACO1, ENOX1, SLC38A6, SSR4P1, FAXDC2, RPLP0P2, IL31RA, WDR54, SCG5, RP11-415I12.2, DENND2A, TWIST1, GPR162, SEC31B, ADCY10P1, CUX2, ADAMTS14, SNAP25, EPOR, CSF3, EYA4, TEX29, PKDCC, EFHC1, ADGRL3,
AL135745.1, TTLL3, NCAM1, VGF, FAM43B, SLC4A8, HSF4, TMPRSS15, ENGASE, PLP1, C4B_2, NOTCH4, PDE6G, RP11-34P13.15, DNAJC22, PECAM1, SH3RF3, PID1, C1QL1, DMPK, SCG2, DAAM2, IQSEC3, LRCH2, SFRP2,
AC004556.1, XAB2, CYP4F29P, PALM3, POU3F3, SLITRK5, PIANP, SEPTIN4, DPT, MATCAP1, PDE2A, AC226119.4, TEX14, PNKD, ALPL, ARL2, CLEC3B, SAMSN1, MRPS24, CDH6, MGAT5B, RP11-465B22.3, EPHA6, KCND1, PTN,
LRRTM3, APOC3, IL11, UBE2QL1, HSD17B2, RTN4RL2, CHI3L1, KLF17, SHROOM1, CENATAC, SP140, ENPP1, DLL4, NRGN, QTRT1, IP6K3, SNAI1, ACKR1, CPZ, FAM24B, FPR1, PTPRN, PHACTR1, PAQR6

Study: GSE108541
